RARA
Homo sapiens, Harmonizome dataset CM4AI KOLF21J CRISPRi Gene Perturbation Atlas

retinoic acid receptor, alpha. This gene represents a nuclear retinoic acid receptor. The encoded protein, retinoic acid receptor alpha, regulates transcription in a ligand-dependent manner. This gene has been implicated in regulation of development, differentiation, apoptosis, granulopoeisis, and transcription of clock genes. Translocations between this locus and several other loci have been associated with acute promyelocytic leukemia. Alternatively spliced transcript variants have been found for this locus.[provided by RefSeq, Sep 2010] (NCBI Entrez Gene Database, 5914)

Set type: gene perturbation
Association: gene-gene perturbation associations by differential expression of gene A following perturbation of gene B
Measurement: gene expression by RNA-seq

Increased expression (212):
LACTBL1, STMND1, HSPB6, TMED6, RSPH10B, FAM228A, RIMBP2, HTR3E, OR14A16, F2RL2, ASCL5, ENTHD1, MAEL, SBSN, SCN10A, PCDHGB4, MYH7B, GRIN1, FGF8, PDILT, PCDHA7, SPTBN5, SPON2, DBH, PLEK,
NANOS3, MAP3K7CL, RXFP3, SLC12A3, MILR1, DCAF4L1, HEATR9, SSTR3, APLN, CRH, PTH2, CHRNB3, SPINK13, GPR101, MUC22, TREML1, TAS2R13, LGALS2, GMFG, TNFRSF4, SH2D6, TIAM2, AIFM3, TYRP1, ASB17,
SNAP29, PLXNB3, LYNX1, ASMT, CHRNB2, KRABD1, VSIR, H1-6, IRAG2, OR2T8, SRGN, TBC1D3B, XKR3, XKRX, ALPG, LORICRIN, MSANTD5, COXFA4L3, TEKTL1, DUSP13B, EZHIP, CLEC20A, DEFB131B, CCDC190, CALHM5,
SPATA22, ABO, TMCO2, C3orf80, VSX2, RAB44, OR5H6, ERAS, KBTBD13, GPR6, TFEC, AMZ1, ESR1, NDP, SDR16C5, MS4A3, MS4A5, FGFBP1, SAMD15, PLB1, CDKN2A, LAPTM5, IL12A, DUOX2, MKRN3,
PTF1A, WFDC1, OLFML1, NPFFR1, AKNAD1, CPA2, OTC, UBQLNL, SLC6A13, MBOAT4, KCNK9, HAMP, DYDC1, CTAGE15, RAD51AP2, GPR12, ZFPM2, APOC2, APOC4, PDCD1LG2, VAV1, INSM1, LGALS12, C1orf105, TM4SF19,
CCNA1, GJC2, CPA1, TBX1, TAF9B, MAB21L3, ODF4, PCDHGA3, LYL1, DNTT, ISL1, PLA1A, ITGA8, NMUR1, SIGLEC15, ADAM20, FITM1, PADI6, TGM6, FUT5, CYP3A43, TMEM156, PIK3R6, OR11G2, LOXL4,
EPX, CLCA4, SGCA, SPDEF, OR6B1, HIC1, LOC102724877, LKAAEAR1, FAM25G, SERPINC1, MT1M, OGA, HEY1, PDE4B, COL5A2, MYBPC2, MEF2C, ZFAND4, UBL4A, PUF60, LSM12, EIF4E2, CLEC4G, C1orf116, PPP2R5C,
KPNA7, TMSB4X, URI1, ZNF772, GAL3ST3, MPP4, NXPE3, RBBP4, RHOXF1, ADPRHL1, AMBRA1, RBM3, SLC39A7, VPS13A, ATG16L1, RPLP0, YIPF6, TNS1, IL17RD, DMAC1, OTOA, THOC7, ADCY10, ADAMTS20, AFAP1L2,
DENND4A, ERV3-1, EAF2, ACAA1, TBCB, RPL5, ALDH1L2, CCDC163, TNFRSF21, KCNQ1, SPATC1L, SLITRK5

Decreased expression (72):
AZIN2, PIGH, CCM2L, CCDC22, GLYATL1, MDGA1, CCDC106, LRP2BP, LCN10, CEBPG, MIXL1, UPP2, SCN2A, ITIH6, TRIM73, CA7, GUCY2D, RASL10A, MEP1B, CHCT1, H4C2, SAPCD1, SPDYE17, ZNF575, NR1I3,
BBS5, LTBP2, IZUMO1, RLBP1, KLF11, ASCL3, PSMA8, PPP1R27, HSD17B13, CDNF, C20orf144, PEBP4, IRGM, FAM209B, PCMTD2, MRPL30, STRA6, ZNF836, DOC2B, CSTF2, ZYG11B, RASGRP3, SPATA16, ARL16, ADAMTS4,
ELAVL2, TLCD3A, NDUFA3, SNRNP200, WDR25, KCNE5, PDXK, VPS26B, TIPE3, E4F1, IFI27, KIAA1143, LARP1B, DENND1A, AFAP1L1, DGKQ, RAB5IF, POGLUT3, ERICH1, AJAP1, UXS1, SLC7A6OS
